Organism: Homo sapiens
Source: Enrichr library LINCS L1000 Chem Pert
Set type: genes differentially expressed after treatment with a drug or compound
Resource: https://clue.io/

Up-regulated or higher (52):
BMP2 KAT6B CRYAB NR4A2 CYP1B1 IL1B PDGFD CYTH1 NDRG1 ST6GALNAC5 JUND PMAIP1 LYN F3 NOTCH3 MUC5B FOSB MAFF ANXA1 DSP CHEK2 GADD45A TSC22D2 IL1R2 BHLHE40
NRIP1 UGCG KLF2 ATF3 CXCL8 JUN TXNIP JUNB PTGS2 ANGPT1 TFF1 PPP1R15A CDKN1A TSC22D3 PHLDA1 IER2 GPX3 ANK3 CCN2 IL6 RYBP ZSCAN18 TIPARP CHIC2 FRZB
FOLR1 LGALS3

Down-regulated or lower (28):
ABCC5 ATP6V0E2 ASRGL1 HOMER2 CDKN2C COL6A1 LAMP3 OLFM4 HOXB7 DPYSL3 BEX3 HPGD CLU FGFR2 LAPTM4B SCNN1A ANXA6 MAOB CKB UGT2B17 CD52 TNFSF10 DDIT4 SERPINE2 SEL1L3
TMEM158 DHCR24 WARS1

Gene set: LJP006 HME1 3H-QL-XII-47-0.12
